# levopropoxyphene-3543

Organism: Homo sapiens
Source: Harmonizome dataset CMAP Signatures of Differentially Expressed Genes for Small Molecules
Set type: small molecule perturbation
Association: gene-small molecule associations by differential expression of gene following small molecule perturbation
Measurement: gene expression by microarray

Increased expression (99):
FANCA, TLK1, BHLHE41, DACH1, HIC2, ADCK2, S100A11, BTD, GRM3, MALT1, DPF1, PTPRS, SLIT2, DBF4B, NAB2, DIS3, CD6, WDR1, RPL7, MRPL41, NFX1, TGFB2, DOK1, DOCK4, RPL10,
ZNF510, MALL, KRAS, SLC24A1, SHARPIN, IL11, CARD9, PLAGL1, RB1, ALCAM, TRD, CD83, CYLD, C14orf93, VIPR1, FAM184A, BTBD8, SYBU, CD58, TRMT2A, FGD1, CAPN10, OGFOD2, AGFG2, TSHR,
OSGIN1, ARMC8, NMT2, GLDC, STC1, BAAT, DMXL2, HEG1, ADGRF5, NIPAL2, PP14571, IL1B, PPP2R2B, TFPI, SAFB2, SOAT1, IFT27, CDC14A, GOSR2, BLTP3B, MMP14, RASSF4, IGSF6, SYT11, ALS2CL,
PHF1, NPR2, ZNF589, IL6R, RPS3A, H6PD, NUDT7, ATPAF2, RASSF2, GLP1R, ZER1, ALDH3B2, INHBE, CD34, PIDD1, H3C7, ANPEP, MAK, RPL23AP32, WNT2B, GRK5, LCOR, NPR3, BICDL1

Decreased expression (98):
FER, ARC, KRT24, CTSF, MXD3, PALM, GIT1, NT5DC3, TOR4A, WDR91, RNF126P1, CACNG1, ZNF205, CCDC121, MTHFD2L, FLNC, LAMB3, STAG3, CCDC186, C8ORF60, USB1, RANBP17, OR7E47P, SLC12A9, ABL2,
ITGA5, ROM1, POM121, TFAP4, OSMR, GRIP2, CLCA1, TH, RUSC2, CNTFR, ASH1L, TMEM121, LAX1, ARHGDIB, C22orf46P, HELZ, SLC17A5, FLJ11710, GTPBP2, CRELD1, INTS11, PCDHB13, FAAP24, TCP10L3, C11orf16,
ZNF350, GNA14, SEMA6D, STARD3, FANCE, FABP6, PDK1, MYO1F, GLCE, ELP6, VASH1, KDM5C, NNAT, UPK3B, BCORL1, BBC3, H2AC15, PLEKHO2, GADD45G, CXCR2, EMID1, GNG13, GPR27, KIF13A, ADTRP,
AKR1B10, AP1B1, UNC119, PCBP4, TAOK1, REM1, POLR1HASP, APOBEC2, CUZD1, USP20, ADGRG2, CALCOCO1, NKX3-2, DAGLA, DPY19L1P1, MRPS18C, AMT, NCALD, BAHD1, FRMD1, LIME1, CEP170B, VPS9D1
